Organism: Homo sapiens
Source: Enrichr library Gene Perturbations from GEO
Set type: genes differentially expressed after knockdown, knockout, mutation or overexpression of the named gene
Resource: http://www.ncbi.nlm.nih.gov/geo/

Up-regulated or higher (300):
ACTR8, ACYP1, ADCY3, ADIRF, AHDC1, AKAP12, AKIP1, ALDH3A1, AMMECR1, ANKEF1, ANKRD11, ANKRD36, ANKRD36B, ANP32A, APOA2, ARHGAP15, ARRB2, ASS1, ATF5, AUH, BBC3, BCL7A, BIN1, BMP2K, BORA,
BTG2, BUB1B, C14orf93, C2orf72, CA2, CAD, CAMLG, CAMTA1, CAPN15, CARM1, CCK, CCNO, CDC7, CDH11, CDT1, CENPA, CEP131, CEP68, CFAP298, CHRNA9, CHST11, CILK1, CLCN4, CLCN5, COA1,
COQ2, CRMP1, CSF2RA, CST1, CST2, CST4, CTRB1, CTSE, CXCL10, CXCL5, DAXX, DCAF16, DCLRE1A, DDHD2, DDX1, DFFB, DHRS2, DLEU1, DNAAF2, DNAJC3, DOCK3, DSC2, DTL, EIF2S3, EIPR1,
ENOSF1, EPRS1, EXOSC8, F5, FAM110B, FAM169A, FAM186A, FAM216A, FAM86B1, FBP1, FBXL4, FLRT3, FOLR3, GARS1, GATAD1, GNL3L, GPR161, GPRASP3, GPRC5B, GPX2, GSG1, GSTM1, GSTM2, GSTM4, GTF3C2,
GTSE1, H4C3, HELLS, HHLA2, HIRA, HLX, HMBOX1, HNRNPL, HOOK1, HP, HPCAL1, HPS5, HSD17B11, HSD17B7, IGF2BP3, IRF2, ISL1, KAT6A, KATNB1, KCNK5, KCTD20, KHK, KIF18B, KIF20A, KLF13,
KMT5A, LGALS4, LOC100506162, LOC100510525, LOC93432, LOXL1, LRIG1, LRP8, LTB4R2, LYPD1, MAP3K2, MCMBP, MEIS2, MFF, MIS18A, MIS18BP1, MLST8, MMP1, MNX1, MRPL52, MRTO4, MTA2, MTDH, MTERF3, MTMR4,
MUC13, MYH4, NAA10, NAA15, NBPF20, NDC80, NEDD4, NEIL3, NFAT5, NFIC, NOP56, NPIPB5, NPL, NSMF, NTHL1, NTRK1, NUCKS1, NUP58, NUSAP1, OR7E19P, OTUD3, PA2G4P4, PAK1IP1, PAPOLG, PAXIP1,
PBK, PDGFA, PGC, PHACTR2, PI3, PIK3R1, PITX1, PLAT, PLEKHA1, PLK1, PLLP, PLPP3, PLXNA2, PMS1, POU2F1, PPM1G, PPP1R3D, PRICKLE3, PRIM1, PRPF19, PRPF3, PRRC2C, PRSS16, PSRC1, RDH14,
REG1A, RFC3, RFWD3, RFX7, RGN, RHOB, RIOX2, RNASEH1, RNF121, RNLS, RPIA, RRM2, RSF1, RSRC1, SAC3D1, SACK1E, SECTM1, SEH1L, SERGEF, SETD6, SETP4, SH3YL1, SHCBP1, SLC22A5, SLC25A15,
SLC26A2, SLC2A8, SLC5A6, SLF2, SMAD5, SMG1, SNORA21, SOWAHC, SOX2, SPEN, SPIN1, SRRM2, STK4, SYNGR3, TAF1B, TAF5, TASP1, TENM3, TEX30, TFF1, TGFBR2, THEM6, THOC2, TIMM50, TIMM9,
TIMP1, TLN2, TM4SF5, TMC5, TMEM177, TMEM204, TMEM214, TMEM223, TOMM40, TP53, TRAPPC4, TRIB3, TRRAP, TSEN2, TSN, TTBK2, TUBGCP3, TYMS, UBN1, UBXN8, UEVLD, UGCG, USP14, UTP18, VAV2,
VSNL1, VTN, WASL, WDR76, WNT5B, XIST, XPC, XPO7, ZBED1, ZBED8, ZBTB14, ZCCHC2, ZDHHC14, ZFP36L2, ZNF124, ZNF185, ZNF223, ZNF232, ZNF281, ZNF286A, ZNF395, ZNF562, ZNF573, ZNF652, ZNF654

Down-regulated or lower (300):
MAGED1, EDEM2, GATM, KDM7A, HMGN5, CDH20, TRANK1, RIGI, UGT1A10, CXCL2, GABRD, SP110, ITGAV, PPP2R3A, CST6, OAS2, PLEKHB1, CHST8, PLAAT4, IFI44, CCNG2, RP2, MINDY1, WLS, BBS1,
IP6K2, ERAP2, CEP70, TMEM123, CTSV, H3C10, S100A4, PSG5, DPYSL2, AGR2, POF1B, HDAC9, ZNF83, ATP10D, RNF128, LBH, KCNK2, TRAF6, PIGK, ACTC1, IFIT1, UGT1A8, AMBN, NECTIN3, ANKRD1,
GLRX, DUSP14, ABL2, DNMBP, DSCR4, GCA, KRT14, DPYD, H2BC12, ACVRL1, FILIP1L, SAV1, KRT33A, IRF6, ACSL4, ARL14, TESK2, MCTP1, STK17B, NET1, PSG11, SLC17A1, CD5, CLIC3, USP18,
P4HA1, FOXA1, REPS2, RBM12B-AS1, PRSS3P2, PRSS1, KRT16, BTG1, IL24, ARHGAP29, BPGM, BTN3A2, PBXIP1, GPX5, CCSER2, BNIP2, MYL7, MAP1B, H2AC6, MX2, HLA-DMA, SP140L, PSMB9, ALPP, MTCL1,
IFI44L, SHFL, TUFT1, SLC16A2, AMIGO2, CXCL3, OAS3, ITGB6, ITPKC, RASIP1, SPRR1A, PGLYRP4, FBXO2, KIAA0513, PRSS22, KRT81, UGT1A4, ANXA5, GBP1, PIGN, PCDH7, NT5E, EIF2AK2, OLR1, IER3,
MGAT4A, DEFB4A, SERPIND1, SPA17, EPB42, CDHR5, BIRC3, LMX1B, CADM1, PKP1, KRT34, DNTT, ICAM1, FUCA1, KRT13, TMED9, ITGB8, NEK11, RND3, RPS10, PLSCR1, STAT1, BLZF1, DDX60, SERPINB2,
IL1R2, CXCL11, MAN1A1, ZNF512B, UAP1, HBBP1, LDHC, MEP1A, CCDC186, ANXA1, LAMA3, PRSS3, PTGER4, LAMP3, ADM, CLPS, HPGD, GRAMD2B, MEGF6, LGMN, MANBA, P4HA2, CFB, XK, ITPRID2,
ITGA5, DYNC1I1, C6orf15, CHAC1, DHRS9, FNBP1L, SGPP1, DRC9, COL4A5, TPO, POM121L4P, BCAR3, F2RL1, ACSL1, PRPF39, PAQR5, WWTR1, NEK7, ARL15, PLP1, NPPB, TLR4, RNF39, GRIN2B, TPST1,
CPA4, GASK1B, SERPINE1, RNF5, CCL3, SAMD9, DST, CLCF1, HSPB8, TCTN3, MITF, TM4SF1, CITED2, SLC14A2, SMTN, ODAM, DUSP1, APOBEC1, BMI1, GPR75, SIRT1, ZNF267, SEMA3C, TUBA1A, SPSB1,
INHBA, SERPINI1, VIM, PAGE4, ADGRE5, CLDN1, IGSF3, SCEL, XYLT1, STYK1, ELK3, HRH2, PNP, HSPA2, CORO2A, UBTD1, SPRY2, C5orf15, PMM2, RALB, DKFZP434C153, CXCL8, PRSS2, PMCH, CXCL1,
IFI16, SLC2A10, IFIT3, ACTG2, TOR1AIP1, NOCT, GEM, LY75, LYRM9, MAN2A1, GEMIN8, GPX3, NFE2L3, CD44, PLCXD1, BST2, ACADM, HIBCH, OAS1, HBEGF, RFX5, FCGR1BP, TSPAN1, ACOX3, CRTAC1,
F3, MTCH1, SH3BGRL, DPYSL3, PALM2AKAP2, SCHIP1, CCR7, YPEL5, GPR132, FRK, SLCO1B3, NPAP1, CSGALNACT2, PLS3, CST7, SOAT1, IFNB1, GPR183, DUSP10, SMURF2, CCN1, PTPRM, S100A5, ANXA9, TRHR

Gene set: NET1 knock-down (65 shRNA, with lysophosphatidic acid agent treatment human GSE26309 sample 1248
Study: GSE26309
